EGFR_drugactivation_19_GDS2146
Homo sapiens, Harmonizome dataset GEO Signatures of Differentially Expressed Genes for Kinase Perturbations

Study: GDS2146
Link: http://www.ncbi.nlm.nih.gov/geo/query/acc.cgi?acc=GDS2146
Set type: kinase perturbation
Association: gene-kinase associations by differential expression of gene following perturbation of kinase
Measurement: gene expression by microarray

Increased expression (300):
SAT1, EEF1E1, ELAC2, PEX11B, ESF1, MINDY3, PLA2G4A, ST3GAL4, GYPC, MYOF, PXN, LRRC8B, HNRNPH1, FKBP5, ERRFI1, AKAP12, PVR, BCAR3, LAMC1, RHOQ, SMIM3, KCTD5, CDK17, ENPEP, KLF13,
TGIF1, SYMPK, YWHAH, UTP4, MAP2K3, IL6ST, AKR1B10, PRPS1, FBL, PPP2R1B, CASP8, TRMT6, ASAP1, PDPN, BYSL, CCNH, COQ10B, TINF2, DDX18, RNF138, KPNA2, SLC20A1, MLX, METRNL, PDP1,
CLIC1, UTP3, CD44, SLC29A2, WNT2, RASAL2, SRFBP1, SLC30A7, SLC2A1, KIFC3, STARD13, TMX1, ACSL4, MTAP, BST1, OBI1, CSGALNACT1, AHSA1, STRAP, DDX10, TNFAIP8, PFKP, CTTNBP2NL, MCFD2, PNPT1,
RPF2, NOC4L, TNC, AXL, PPP1R15A, PFDN4, MCL1, RABEP1, ETF1, UAP1, RPS24, MAP1B, NAA15, VPS35, TMA16, RRS1, USP14, NR2C2AP, POLR3A, CFLAR, ATIC, TJP2, PSMD5, NIP7, NAA50,
DDX31, TNFRSF12A, ERCC1, FHL3, TTLL12, MRPS18B, SNRPF, PPRC1, PCGF3, HNRNPAB, LITAF, PPFIA1, PRR5, EIF3D, PGAM1, NAMPT, UBE4B, CERS2, MAN1C1, LGALS3, BAIAP2, VAPA, TSR1, JUN, BCAT1,
EVA1C, AREG, SGK1, ADIPOR2, CSK, HSPH1, SLC39A13, DOK5, TGM1, JAGN1, MITF, MEDAG, BUD23, UGDH, SPAG9, SNAPC3, DUSP14, HIGD1A, COPS5, SENP5, PCDH18, SLTM, PTGES3, MTMR10, FTSJ3,
USPL1, SERTAD1, WDR77, SCHIP1, ESM1, ELMOD1, ARL4C, YWHAZ, HIP1, ZNF639, NMD3, IFRD1, TXNRD1, EIF1AD, RALB, DNMBP, NOP56, VCL, GSPT1, SLC39A6, MAPK6, NFE2L2, ZNRD2, RASA1, SCAF11,
NUS1, SERPINE2, FEM1C, EPN2, SOAT1, AFDN, NUP62, ELOVL1, PRMT1, PACSIN2, GLRX, GFM1, FDPS, LDHA, AMD1, SOX11, DNAJB6, ETS1, THOC6, ENO1, CYP51A1, ARF3, EIF3G, GPATCH4, TIMM10,
GPAT4, WDR43, RRAS2, TRIB2, TTC9, RRP8, RRP7A, SOCS5, GXYLT1, ODC1, KRAS, DHX15, RFK, RIPK3, SCAF4, PES1, VCF1, ETV3, EBNA1BP2, CSPG4, CCT8, FJX1, MRPL17, CCDC137, TLK2,
TIMM8A, METTL16, ADGRG1, CXCL16, MYO1E, EIF4E2, KLF6, BHLHE40, FAM133B, DDX21, STAMBPL1, SRSF1, PAMR1, JARID2, BZW2, ENOPH1, MRPL19, RIPK2, NAV2, MYC, UGCG, SLC31A2, PROCR, FST, HBEGF,
ELK3, NOP9, USP36, TRIP12, CUL2, CDC42EP4, TMEM185B, DLG1, SHMT1, ACSL1, HSPBAP1, MPHOSPH6, EMC6, HK2, SPIRE1, NUP205, HSPD1, FLRT3, ZNHIT2, DNAAF5, EXOSC2, IER3, SLBP, SDC1, NOCT,
VDAC2, MICAL2, CIB1, HIVEP2, TOP1, MICU3, ANKRD49, MRPS2, IQGAP1, ARF6, ARG1, GABPB1, RBM17, ACOT9, AIMP2, LTV1, OGFRL1, THOC1, E2F5, MYBBP1A, KPNB1, MMP14, SYS1, ANKRD28, RUVBL1

Decreased expression (300):
ZFAND6, XDH, CIRSR, CEP19, ETFDH, BOC, FAM117B, SLMAP, MRPS33, FILIP1L, DENND4A, RILPL2, ZNF579, CMAS, NEDD9, ZRANB3, GRHPR, IDH2, LMO4, NGLY1, ZFYVE21, TBCCD1, COMMD9, MINDY1, MXRA8,
MGAT4B, ATP23, ELMO2, COASY, PHF8, RAB11FIP1, ACOX3, H1-0, TMX2, TSPAN3, PALS1, ID2, TMUB2, RNF26, MAP4K5, PARVA, FGFR3, FZD8, NONO, TLCD5, LSM14A, GNAI1, EIF4B, GLT8D1, EVI5,
LMCD1, GGCX, EPHX1, IVD, DIP2A, EXOC3, PJA2, TNIP1, RBM39, SUCLG2, VPS26B, VCAM1, RAB12, BNC2, TXNIP, FCHSD2, SLC5A6, VKORC1, SH3D19, ANAPC2, DGCR2, SKAP2, HDDC3, PCNX1, CCDC90B,
MAGED1, CDO1, COG6, DOLK, PON2, SLC67A1, NTPCR, HEXB, FBXL8, RBL2, INPP5K, MBD5, TRIM2, CXCL12, SLC2A8, USP39, ANGPT2, SLC35A5, NEK7, ATP6AP1, RAD21, BMP4, ZNF266, SELENBP1, SRI,
NOP53, OTUB2, CCNG2, DNAJC4, TCF4, ATP6V1E1, SRPX2, SUMF2, MKRN2, ISCU, JKAMP, TTC28, CCNG1, CEP120, SEL1L, ULK1, RAB30, CNTROB, APBB2, TECR, PLCB1, ESD, SERINC3, EDEM2, LRRC57,
POGLUT1, TAX1BP1, EHBP1, MARF1, TTC13, COPG1, DPYSL2, RAB2B, ADD3, EDN1, PRPS2, MXI1, LPL, AGTR1, DYNC1LI2, GASK1B, CD47, SYNJ2BP, SLC50A1, TCF7L2, SDHA, MAP3K4, HES6, ACAD11, TCEAL1,
WWC2, SLC8A1, RRM1, FBXL4, SLC49A4, CDK19, SMAD1, GADD45B, ITFG1, NOL3, MARCHF8, SEMA6D, INO80B, RMI1, HIGD2A, SAMD14, POLE4, CNPY2, PPOX, LEPROT, EBF1, NRP1, LATS2, TMEM45A, MSL3,
SCARA5, RNF14, SMIM20, VLDLR, XPO1, APOO, HMGB2, RAB13, IFT172, PLEKHG2, DERA, FAM3A, TPP1, CLIC3, TSPAN6, LAPTM4B, SNX1, KIF22, ETFBKMT, SERTAD4, PI4KB, GULP1, VPS25, RASSF7, NCAPH2,
BABAM2, PHYH, CYB561D2, HP1BP3, KLHL24, OXR1, NTNG1, CMTM3, LONP2, TNRC6C, CNNM3, WDFY3, PMVK, TSPYL4, POGLUT3, CCS, RCN3, MKRN1, PARP9, MAP4K3, SEC22B, NCAPD3, COG1, MFSD1, TC2N,
ARHGDIB, PAWR, AGA, NICN1, UBLCP1, PXMP4, PLD2, TMEM88, IRF9, MOB2, PDLIM2, TTC23, GRB14, ECH1, MAT2B, PROSER1, TNRC6A, PHLDB2, RB1CC1, LXN, GALK2, TM9SF2, GAK, FAHD2B, CYTL1,
GEMIN2, TM9SF4, TXNDC15, RNPC3, L3HYPDH, ALCAM, BBX, PIK3R4, FANCL, CHFR, KCTD2, TRIM32, TBC1D14, MTREX, KANK2, RECQL, NR1D2, SLC19A2, PTPRA, ERCC5, PNKD, LDAF1, CDKAL1, KCTD9, EMC2,
NDUFB4, ANXA4, CALHM2, TMEM204, LDHB, POP5, OSTF1, RCAN2, RASGRP3, ZNF22, JAK1, TMEM218, CHMP5, PPP6R3, RFC2, MPPE1, AMACR, PIK3R3, SF3B5, AFAP1L2, SARAF, TXNDC16, TSC22D3, RTF1, CTDSP2
